Organism: Homo sapiens
Source: Enrichr library LINCS L1000 Chem Pert
Set type: genes differentially expressed after treatment with a drug or compound
Resource: https://clue.io/

Up-regulated or higher (54):
- ACTA2 (actin alpha 2, smooth muscle)
- ADGRG6 (adhesion G protein-coupled receptor G6)
- ANXA3 (annexin A3)
- ARID5B (AT-rich interaction domain 5B)
- ASCL1 (achaete-scute family bHLH transcription factor 1)
- BGN (biglycan)
- CCNG2 (cyclin G2)
- CD46 (CD46 molecule)
- CD55 (CD55 molecule (Cromer blood group))
- CDH11 (cadherin 11)
- CDKN1A (cyclin dependent kinase inhibitor 1A)
- CHI3L1 (chitinase 3 like 1)
- CXADR (CXADR cell adhesion molecule)
- DUSP6 (dual specificity phosphatase 6)
- EDN1 (endothelin 1)
- ENC1 (ectodermal-neural cortex 1)
- FABP4 (fatty acid binding protein 4)
- GALC (galactosylceramidase)
- GPX1 (glutathione peroxidase 1)
- GSTZ1 (glutathione S-transferase zeta 1)
- HMGB3 (high mobility group box 3)
- HOXC6 (homeobox C6)
- HSD17B11 (hydroxysteroid 17-beta dehydrogenase 11)
- IFNAR1 (interferon alpha and beta receptor subunit 1)
- IQGAP1 (IQ motif containing GTPase activating protein 1)
- IRS2 (insulin receptor substrate 2)
- ITGB5 (integrin subunit beta 5)
- KLHL24 (kelch like family member 24)
- KRT6B (keratin 6B)
- LAT2 (linker for activation of T cells family member 2)
- LIMCH1 (LIM and calponin homology domains 1)
- LY96 (lymphocyte antigen 96)
- MAFF (MAF bZIP transcription factor F)
- MAP3K5 (mitogen-activated protein kinase kinase kinase 5)
- MMP2 (matrix metallopeptidase 2)
- MYLK (myosin light chain kinase)
- NOP53 (NOP53 ribosome biogenesis factor)
- PALLD (palladin, cytoskeletal associated protein)
- PAWR (pro-apoptotic WT1 regulator)
- PON3 (paraoxonase 3)
- PROM1 (prominin 1)
- RAPGEF5 (Rap guanine nucleotide exchange factor 5)
- SCYL3 (SCY1 like pseudokinase 3)
- SOX4 (SRY-box transcription factor 4)
- SULF1 (sulfatase 1)
- SYNE2 (spectrin repeat containing nuclear envelope protein 2)
- TCN1 (transcobalamin 1)
- TCTN1 (tectonic family member 1)
- TERT (telomerase reverse transcriptase)
- TFF3 (trefoil factor 3)
- TMSB15A (thymosin beta 15A)
- TMSB15B (thymosin beta 15B)
- TNFSF10 (TNF superfamily member 10)
- TOX3 (TOX high mobility group box family member 3)

Down-regulated or lower (82):
- AFP (alpha fetoprotein)
- AK4 (adenylate kinase 4)
- AKR1C1 (aldo-keto reductase family 1 member C1)
- AKR1C3 (aldo-keto reductase family 1 member C3)
- ALB (albumin)
- ALDOC (aldolase, fructose-bisphosphate C)
- ANPEP (alanyl aminopeptidase, membrane)
- AOC1 (amine oxidase copper containing 1)
- APOB (apolipoprotein B)
- ARG2 (arginase 2)
- ASNS (asparagine synthetase (glutamine-hydrolyzing))
- ATP6V0E1 (ATPase H+ transporting V0 subunit e1)
- BNIP3 (BCL2 interacting protein 3)
- CALB1 (calbindin 1)
- CAV1 (caveolin 1)
- CCND2 (cyclin D2)
- CD24 (CD24 molecule)
- CD74 (CD74 molecule)
- CYP1B1 (cytochrome P450 family 1 subfamily B member 1)
- DBI (diazepam binding inhibitor, acyl-CoA binding protein)
- DDIT4 (DNA damage inducible transcript 4)
- DHRS2 (dehydrogenase/reductase 2)
- EIF5A (eukaryotic translation initiation factor 5A)
- EMP3 (epithelial membrane protein 3 (MAM blood group))
- ENO1 (enolase 1)
- FABP1 (fatty acid binding protein 1)
- FAM171A1 (family with sequence similarity 171 member A1)
- FKBP14 (FKBP prolyl isomerase 14)
- FOXF1 (forkhead box F1)
- FRZB (frizzled related protein)
- G6PD (glucose-6-phosphate dehydrogenase)
- GPC3 (glypican 3)
- GPI (glucose-6-phosphate isomerase)
- GPM6B (glycoprotein M6B)
- GYS1 (glycogen synthase 1)
- HAT1 (histone acetyltransferase 1)
- HK2 (hexokinase 2)
- HOMER2 (homer scaffold protein 2)
- IGFBP3 (insulin like growth factor binding protein 3)
- ITIH5 (inter-alpha-trypsin inhibitor heavy chain 5)
- JCHAIN (joining chain of multimeric IgA and IgM)
- KLF4 (KLF transcription factor 4)
- MAP1B (microtubule associated protein 1B)
- MLLT11 (MLLT11 transcription factor 7 cofactor)
- NIBAN1 (niban apoptosis regulator 1)
- NKX3-1 (NK3 homeobox 1)
- NQO1 (NAD(P)H quinone dehydrogenase 1)
- OAT (ornithine aminotransferase)
- P4HA2 (prolyl 4-hydroxylase subunit alpha 2)
- PAX8 (paired box 8)
- PCOLCE2 (procollagen C-endopeptidase enhancer 2)
- PFN2 (profilin 2)
- PGM1 (phosphoglucomutase 1)
- PIK3R1 (phosphoinositide-3-kinase regulatory subunit 1)
- PKM (pyruvate kinase M1/2)
- PLAGL1 (PLAG1 like zinc finger 1)
- PLOD2 (procollagen-lysine,2-oxoglutarate 5-dioxygenase 2)
- PLPP3 (phospholipid phosphatase 3)
- PPIG (peptidylprolyl isomerase G)
- PSAT1 (phosphoserine aminotransferase 1)
- PSMD14 (proteasome 26S subunit, non-ATPase 14)
- ROBO1 (roundabout guidance receptor 1)
- RPL37A (ribosomal protein L37a)
- RPP38 (ribonuclease P/MRP subunit p38)
- S100A2 (S100 calcium binding protein A2)
- SCML1 (Scm polycomb group protein like 1)
- SLC25A12 (solute carrier family 25 member 12)
- SLC7A5 (solute carrier family 7 member 5)
- SOAT1 (sterol O-acyltransferase 1)
- SORD (sorbitol dehydrogenase)
- SOX9 (SRY-box transcription factor 9)
- SPAG4 (sperm associated antigen 4)
- SRPX (sushi repeat containing protein X-linked)
- SST (somatostatin)
- STC1 (stanniocalcin 1)
- STC2 (stanniocalcin 2)
- TFRC (transferrin receptor)
- TSPAN7 (tetraspanin 7)
- UBE2E3 (ubiquitin conjugating enzyme E2 E3)
- VDAC1 (voltage dependent anion channel 1)
- VEGFA (vascular endothelial growth factor A)
- ZC3H15 (zinc finger CCCH-type containing 15)

Gene list: LJP006 HA1E 24H-ZSTK-474-0.37
